Hydroxyurea_A-427
Homo sapiens, Harmonizome dataset Tahoe Therapeutics Tahoe 100M Perturbation Atlas

Hydroxyurea perturbation in A-427 cell line (Tahoe Therapeutics)

Set type: drug perturbation
Association: gene-drug perturbation associations by differential expression of gene following drug perturbation
Measurement: gene expression by RNA-seq

Increased expression (100):
- AREG (amphiregulin)
- ITGB1 (integrin subunit beta 1)
- PDE4D (phosphodiesterase 4D)
- ANKRD12 (ankyrin repeat domain 12)
- PDGFC (platelet derived growth factor C)
- MMP12 (matrix metallopeptidase 12)
- RPS12 (ribosomal protein S12)
- VMP1 (vacuole membrane protein 1)
- MED13L (mediator complex subunit 13L)
- YAP1 (Yes1 associated transcriptional regulator)
- BCHE (butyrylcholinesterase)
- HMGA1 (high mobility group AT-hook 1)
- JMJD1C (jumonji domain containing 1C)
- MGAT4C (MGAT4 family member C)
- TENM3 (teneurin transmembrane protein 3)
- IMMP2L (inner mitochondrial membrane peptidase subunit 2)
- TXNRD1 (thioredoxin reductase 1)
- TMEM41B (transmembrane protein 41B)
- PCBP2 (poly(rC) binding protein 2)
- CDK17 (cyclin dependent kinase 17)
- PHLDA1 (pleckstrin homology like domain family A member 1)
- NUP58 (nucleoporin 58)
- ERRFI1 (ERBB receptor feedback inhibitor 1)
- NHSL1 (NHS like 1)
- PUM2 (pumilio RNA binding family member 2)
- CCNL1 (cyclin L1)
- DCBLD2 (discoidin, CUB and LCCL domain containing 2)
- KRR1 (KRR1 small subunit processome component)
- UAP1 (UDP-N-acetylglucosamine pyrophosphorylase 1)
- EGLN1 (egl-9 family hypoxia inducible factor 1)
- SPATS2 (spermatogenesis associated serine rich 2)
- RTN4 (reticulon 4)
- OLR1 (oxidized low density lipoprotein receptor 1)
- NBAS (NBAS subunit of NRZ tethering complex)
- NDUFV2 (NADH:ubiquinone oxidoreductase core subunit V2)
- TNPO1 (transportin 1)
- ZNF292 (zinc finger protein 292)
- WDR43 (WD repeat domain 43)
- MTAP (methylthioadenosine phosphorylase)
- YEATS2 (YEATS domain containing 2)
- NR5A2 (nuclear receptor subfamily 5 group A member 2)
- NCKAP1 (NCK associated protein 1)
- TBK1 (TANK binding kinase 1)
- BIRC6 (baculoviral IAP repeat containing 6)
- UBA6 (ubiquitin like modifier activating enzyme 6)
- XPO1 (exportin 1)
- CPOX (coproporphyrinogen oxidase)
- RBM25 (RNA binding motif protein 25)
- KDM6A (lysine demethylase 6A)
- RNF13 (ring finger protein 13)
- KPNA4 (karyopherin subunit alpha 4)
- HIVEP2 (HIVEP zinc finger 2)
- CLDND1 (claudin domain containing 1)
- NEK7 (NIMA related kinase 7)
- RSF1 (remodeling and spacing factor 1)
- BABAM2 (BRISC and BRCA1 A complex member 2)
- ANKRD28 (ankyrin repeat domain 28)
- RAP1B (RAP1B, member of RAS oncogene family)
- PTPRZ1 (protein tyrosine phosphatase receptor type Z1)
- EPHA6 (EPH receptor A6)
- PTEN (phosphatase and tensin homolog)
- ANKUB1 (ankyrin repeat and ubiquitin domain containing 1)
- TPM3 (tropomyosin 3)
- PDE4B (phosphodiesterase 4B)
- ZFAND6 (zinc finger AN1-type containing 6)
- ADAM17 (ADAM metallopeptidase domain 17)
- RIMKLB (ribosomal modification protein rimK like family member B)
- ETNK1 (ethanolamine kinase 1)
- PSME4 (proteasome activator subunit 4)
- SESN2 (sestrin 2)
- CRIM1 (cysteine rich transmembrane BMP regulator 1)
- MEMO1 (mediator of cell motility 1)
- SREK1 (splicing regulatory glutamic acid and lysine rich protein 1)
- ANXA5 (annexin A5)
- RICTOR (RPTOR independent companion of MTOR complex 2)
- NEBL (nebulette)
- KMT2E (lysine methyltransferase 2E (inactive))
- TFPI (tissue factor pathway inhibitor)
- FEZ2 (fasciculation and elongation protein zeta 2)
- RPL5 (ribosomal protein L5)
- KLHL24 (kelch like family member 24)
- ZMYM2 (zinc finger MYM-type containing 2)
- ATP11B (ATPase phospholipid transporting 11B (putative))
- PHC3 (polyhomeotic homolog 3)
- SMYD3 (SET and MYND domain containing 3)
- ADGRG6 (adhesion G protein-coupled receptor G6)
- KPNA1 (karyopherin subunit alpha 1)
- VCL (vinculin)
- WDR41 (WD repeat domain 41)
- TFG (trafficking from ER to golgi regulator)
- SLC49A4 (solute carrier family 49 member 4)
- KCMF1 (potassium channel modulatory factor 1)
- ARRDC3 (arrestin domain containing 3)
- PRELID2 (PRELI domain containing 2)
- ADAM9 (ADAM metallopeptidase domain 9)
- CAND1 (cullin associated and neddylation dissociated 1)
- AHCTF1 (AT-hook containing transcription factor 1)
- SS18 (SS18 subunit of BAF chromatin remodeling complex)
- ARHGAP12 (Rho GTPase activating protein 12)
- GABARAPL1 (GABA type A receptor associated protein like 1)

Decreased expression (100):
VIM, GAPDH, TMSB10, SCD, CUBN, HSP90B1, AHNAK, FTL, MYL12B, BIRC3, ACTG1, NLGN1, HSPA5, TPT1, NPM1, HSP90AA1, SLC7A11, ALDH1A1, CCND1, LOC112694756, PTGES3, PTMA, H1-0, HSPD1, GCG,
GNAS, HSPB1, AKAP12, HNRNPU, CALM2, CANX, SF3B2, LOC102724023, RPLP1, RPL35A, RPS19, IFIH1, CALR, ARL6IP1, CLDN1, HDLBP, ZSWIM6, CCT4, YBX1, RPL8, SEMA3A, NAP1L1, EZR, RAD21, DNAJA1,
YBX3, PGK1, YWHAB, EIF1, KPNB1, EIF4A1, TPI1, MYL12A, NUCKS1, CCT5, CDK6, RPS24, EEF2, ATP5F1B, UBB, PJA2, PEG10, CAVIN1, FUS, GNB1, LMAN1, HSP90AB1, ZNF638, RPS14, TUBB4B,
HNRNPA2B1, HMGB1, CCDC47, LDHA, ARF1, VDAC1, DDX17, MKI67, EIF4G3, HMGB2, SLC38A1, BCL6, S100A6, LARS1, RPL19, TEAD1, PCDH7, PTMS, RSL1D1, LRRC23, RPLP0, ROCK2, TUBB, S100A10, NPR2
